Organism: Homo sapiens
Source: Enrichr library Aging Perturbations from GEO
Set type: genes differentially expressed between older and younger samples
Resource: http://www.ncbi.nlm.nih.gov/geo/

Up-regulated or higher (237):
ZNF319, SREBF2, SLC35A5, GBP5, KLRD1, CHN1, MNDA, TAFA5, SARS1, HMGN4, APOBEC3G, ASCL2, LAG3, CCL5, KLRG1, DKFZP564C152, EFHD2, CKLF, SEC22B, PEX11B, DCAF7, HKDC1, ZNF181, LYAR, TRAF3IP3,
RHOC, H2AC12, TIMM10, PAFAH1B3, ADGRG1, H1-4, RBPMS2, DGCR8, S1PR5, IL18R1, SLC15A4, RPA2, LAX1, SAMD3, GZMK, COL5A3, ADAM7, PCMT1, MCPH1, MRPL36, RGS14, PRSS53, WDSUB1, TRAFD1, HPS6,
PYM1, SP1, SOX13, DPYSL2, CCDC167, GBP1, ELP3, CCDC127, CLIC3, PGS1, IFIH1, CD4, GSTM4, GIMAP8, CX3CR1, METTL13, GZMH, ORAI1, CLDND2, SLC33A2, PLEK, RAB10, MB21D2, CYTH4, KDM5D,
LACTB2, ARMC6, MYOM2, GLRX, ELAC2, TMEM160, GBP4, RNF31, STAT1, C2orf15, PSMB10, PSMA5, RAB22A, CLDN15, SPATA20, PSMD1, TNFSF10, TRIT1, LOC100419583, SAC3D1, APOBEC3H, NFS1, HLA-DOB, PLEKHG3, MIAT,
CTSG, ATP13A1, ANAPC4, KRT72, ARV1, GMIP, KLHL21, UBAP2L, ENC1, ZW10, PDE6D, DAP, TMEM200A, EOMES, TXNIP, STOM, HCP5, VAV1, AHCYL1, MDGA1, HLA-DRB5, MCOLN2, CRYZ, MYL12A, CST7,
RFC4, DEFA3, FBXO32, PAXX, RBM15B, H4C2, GNLY, LDLRAP1, CENPK, IL32, YWHAH, ADRB2, CEP44, CUL5, RPS4Y2, PTGER2, PAM16, SAMD9L, DPYSL4, E2F2, AHSA2P, PRSS23, TDRD7, IFI27L2, RAB38,
KCNT1, ARPC5, PRR14, PYHIN1, HDHD3, RPS4Y1, ARHGEF10, NKG7, PRAG1, GIMAP5, TTC38, GZMB, FZD6, TAP1, PARP14, XAF1, PAQR8, METTL3, EEF1G, UTP14C, BATF, N4BP2L2, D2HGDH, SAP30, SPON2,
FAM170B, FHOD1, ADGRG5, MRPS31, CD300A, LXN, MT1F, PRR5L, ITGB7, TESK1, SLC7A9, LGALS3BP, DNMT1, PRSS12, ARID5B, COL18A1, GIMAP4, FBXO6, VCPIP1, PRF1, CAP1, SMIM7, GFI1, MTMR9, ZHX2,
YEATS2, SERPINE2, MRPL52, JPT1, PROK2, FGFBP2, LOC93622, PACSIN1, PSMG1, DEFA1, HENMT1, ZNF175, IL18RAP, MRPL18, TSPAN32, TARP, LAIR2, KRT73, NUP42, AARS1, DHX16, OSBPL5, DHX32, GSTM1, EIF4ENIF1,
IRF1, CTAG2, GZMA, TBC1D31, COG8, VAV3, ARHGEF2, TMED9, C11ORF48, GLS, RPS23, HLA-DRB1

Down-regulated or lower (363):
TSC22D2, INSIG1, P2RY8, LYPD3, THBS1, SLC25A36, DYM, MEF2A, SPI1, SNORD14D, RGS1, ZRANB1, TUBB2A, SC5D, HNRNPL, SH3TC1, CSNK1D, BIRC2, NR4A2, ZNF592, GSTM3, LYN, HK2, MCEMP1, LOC101928370,
DCAF4, EIF4A3, PELI2, SLC38A2, ACSL1, PTS, PLCH2, CXCL2, NR4A3, ILDR1, SIK1, FGL2, KDM6A, CCL20, CFP, TUFT1, MTURN, DDX27, LILRA2, CMTM6, OTULINL, SNX13, SLC2A14, CCR1, SPATA13,
CCL3L3, ZNF502, TPM4, NAPSA, SEC14L1, SELPLG, RRP12, ERGIC2, JMY, IDI1, NXPE3, TRIB1, CD14, USP36, ARG1, ZNF91, CXorf38, CHD1, CUBN, NT5C3A, GTF2H2, TMEM176A, MFSD6, PRC1, CWC25,
DDX21, ZNF185, AVPR1B, LEPROT, C3AR1, ZNF791, TAGAP, NCAPG2, LAMTOR3, CRIP2, FTH1, RRM1, MGAT4A, FOS, SLC7A5, MNT, IL4R, HAVCR2, MAP3K15, ZNF10, IER3, CLEC7A, NXT1, TAOK1, RBM38,
NFIL3, EGR1, GADD45A, SNORD14C, ST3GAL5, FBLN7, COTL1, SERTAD1, GRB2, OLR1, SRI, RGS16, SNHG15, PLK3, SOWAHC, H1-2, TMEM158, HDAC4, SLBP, UBXN2A, AQP9, EMP1, GPRIN3, NAMPT, SIRAL2,
KAT6B, CCR4, SBDSP1, ID2, ARHGEF35, TMEM45B, N4BP2, PLAUR, PLA2G4C, SEC14L2, LAPTM4B, FASN, UBE2H, HSPA1B, GJB6, PPRC1, BCLAF1, BCOR, SOCS3, TOB1, HES4, CRISPLD2, CD5, ALDH2, RRAGD,
WNT7A, RNF166, KAT2B, RRN3, GRINA, CDKN1A, TFRC, SESN3, S100P, IPO8, FOLR3, TMEM176B, RAB30, SSH1, PPP1R15A, IRF2BPL, PASK, NOCT, AUTS2, USP10, CNTNAP1, MTMR11, H2BC12, NOP58, LGALS2,
OPN1SW, XIST, MTFP1, BTG2, HLA-DQB1, DBH, APOBEC3A, BCL6B, AMD1, DUSP6, CERT1, SF1, SH2B3, ADM, CXCR5, BAGE5, CKAP4, GPCPD1, NECTIN3, IL1B, RAB33A, FOSB, TBC1D15, ANKRD37, AVPI1,
VPS37B, SLC43A2, RILPL2, PCSK1N, FOSL2, CXCL8, ATP2B1-AS1, ZNF815P, ETV3, HOXC11, RETN, DDX24, ITPRIP, CDC34, C5AR1, NAAA, UGGT1, LILRA5, DACT1, LMNA, NAPG, SPATA2L, FAM107B, GZF1, DDIT3,
RNF125, JMJD7-PLA2G4B, RPL22L1, CD83, PPFIBP2, SAMSN1, HBEGF, RORA, FAM13A, TENT4B, SPIN1, PCYOX1, SP6, OR2A5, CSGALNACT2, MAFB, ATL2, DHRS3, PHC3, NAPSB, PHLDA1, NBL1, NEFL, CD55, COQ2,
RBM33, SLC2A3, CMTM8, SLC10A3, HNRNPR, MTMR6, IFI44L, ZBTB10, RGPD6, GADD45B, ABCA1, BTNL2, CYRIA, SDCBP, DUSP2, GPR132, PLEKHF1, CLK1, OR1N1, HIF1A, NRIP3, ARIH1, CD93, UBE2E2, CKS2,
PNP, NFE2L2, OSM, MIDN, ELL2, MYADM, SPTY2D1, ARID5A, PTPRC, EIF2AK2, SFMBT2, DUSP8, SLC39A8, DCTN4, NELL2, CPVL, FAM43A, PDE4D, NBPF14, CCL3, NEU4, CD69, PEX6, PFKFB3, ZNF324,
IRS2, VAMP3, ZNF326, USP3, TGFB1, SLC40A1, TGFBRAP1, NR1D2, GNL3L, CREBBP, YPEL5, SMAD7, FCER1A, NDEL1, H4C1, CCNH, TAMALIN, RGCC, GOLGA8A, CCL3L1, PRXL2C, RCL1, HMOX1, MMP9, VCAN,
RIF1, JOSD1, CSRNP1, GALR2, ARRDC2, CEMIP2, TIMM22, ARL4A, CCL2, TMEM119, RYBP, MAN1C1, FTH1P3, FPR1, EIF2A, PLCD1, RAB8B, ZSCAN18, PTGS2, ICOS, SERINC1, LBP, GABARAPL1, ZNF331, NINJ1,
SLC25A13, SNN, OSBPL8, PIK3R6, ID3, PGD, TXNDC11, RGS2, CXCL16, PADI4, SLC16A6, GPR183, G0S2

Gene set: Human CD4+Tlyphocytes 61 years vs 72 years GSE62373 aging:184
Study: GSE62373
